Experiment: SRF KO MOUSE GSE1948 CREEDSID GENE 1185 UP
Species: Mus musculus (genes given as human orthologs)
Database: ChEA3 benchmark signatures
Content: genes that go up after a single transcription factor is knocked out, knocked down or overexpressed (GEO study)

Genes (282):
SLC35B1, CAPNS1, SRP14, NCKAP1, PTBP3, ZFP42, G3BP1, RSRP1, CTSL, G3BP2, SMC2, COL4A1, HTRA1, RBBP7, FN1, MKI67, CBFB, CSTB, ISG15, KRT17, PTMA, ANP32B, TIMM17A, CYBA, CSRP1,
KLF4, NDUFA5, NOCT, F3, FABP3, ASS1, ME1, CYB5R3, AURKA, RPL10, SF3B2, DBI, ZMIZ2, TNIP1, S100A6, SMC4, RETREG1, CRLF3, DPM1, PLAUR, SP1, GADD45A, DNMT3A, GLTP, VCP,
PRPF8, PDGFA, NSMCE4A, ARHGDIA, MYO10, CTSA, CSDE1, EFNA3, PLXNA3, H2AZ1, USP9X, PPP1CC, SFN, TOP2A, SEMA4B, EGR2, PPIA, PSMC6, FTH1, ZIC3, CYSTM1, RPS17, PSAP, CD9, SP3,
PPP2R5A, CNN1, RNF26, XPO1, NDUFB5, HTT, EIF1, EMP1, TXNRD1, FYRD1, SRSF5, TAGLN, CLIC4, ETFA, TMEM37, RPL7, YWHAQ, EGR1, AHCYL1, GSTP1, ARPC2, MATR3, THRSP, POLR2A, SQLE,
KLF9, TAX1BP1, HGS, GLG1, DUSP2, H3C11, EPN1, LAPTM5, UCHL1, PIP5K1A, HUWE1, SPP1, EIF3C, UBL3, CRCT1, NPPB, MORF4L1, DDX3X, TFCP2L1, MRPL51, ASNS, ATP1B3, GTPBP4, EI24, MDH2,
SUN2, H1-0, HDAC6, TGIF1, ACTR10, TMEM131, ZFP36L1, SLC20A1, SLC4A7, RPL27A, PRKAR1A, ACTA1, RAB9A, COX6A1, GRN, RPL39L, PARP1, EIF4A2, NOP56, TIMM13, CHUK, FDFT1, CEBPB, UPP1, HSPA4,
YES1, RNF181, GNG5, NDUFB3, TM7SF3, CS, PLK2, FRRS1, HYPK, TBX3, HCK, LYPLA1, VCL, RPL3, PRC1, APOC1, SURF4, GLUD1, SLC25A20, NDFIP1, RANBP1, ATP6V1D, REST, RPL21, MPDU1,
PLA2G7, CHD4, MARCHF5, KPNA2, ANLN, B2M, ADPRH, ANAPC11, PABPC1, TOB1, KIF22, IGFBP6, TIMP1, TNPO3, CLK1, PSMC2, COX6C, RPS15A, AKAP12, ACP6, EIF2S2, RPL8, SSR2, ZMYND11, IVNS1ABP,
CSNK1A1, MRPS14, AGO2, SQSTM1, RNF208, SCPEP1, NFYB, ACAA2, SMAD7, INTS3, CALM1, RPS5, FSCN1, SCT, COX5B, DDIT4, ATP6V1B2, ARHGDIB, ATP5F1A, UQCRB, ID2, HSPA9, HSPE1, FOXL1, NAPSA,
ATP6V1A, SFXN1, GOLGA7, ALAS1, CTSB, KPNB1, KLHDC2, PAK1IP1, SLC25A39, HMGCS1, UBC, NID2, YWHAB, HSPD1, POLR2L, RBX1, CLDN4, CALU, HSPA8, USP48, CPT1A, CHMP6, SOX2, JADE1, HIF1A,
TOP1, LIN7C, UQCRC1, CAVIN1, KLF2, UNC119B, PSMA3, EIF4A3, KDELR3, JARID2, PPP1R15B, SLC12A2, GSK3A, ACTC1, SGK1, PIGQ, H3-3B, PSMD4, ECT2, PTP4A1, PTMS, MRPS31, RNF149, FASN, EPRS1,
DPPA2, OGA, NR1I4, CTNNA1, RPL23A, ATF1, SOCS2
